Organism: Homo sapiens
Source: Enrichr library LINCS L1000 Chem Pert
Set type: genes differentially expressed after treatment with a drug or compound
Resource: https://clue.io/

Up-regulated or higher (81):
- MELK (maternal embryonic leucine zipper kinase)
- NPTX1 (neuronal pentraxin 1)
- CCNA2 (cyclin A2)
- ERG28 (ergosterol biosynthesis 28 homolog)
- ELK1 (ETS transcription factor ELK1)
- SLC22A17 (solute carrier family 22 member 17)
- GOLGA1 (golgin A1)
- DNASE1L3 (deoxyribonuclease 1L3)
- CAPRIN1 (cell cycle associated protein 1)
- ITGB4 (integrin subunit beta 4)
- TALDO1 (transaldolase 1)
- DSG2 (desmoglein 2)
- KIF18B (kinesin family member 18B)
- MIF (macrophage migration inhibitory factor)
- NR4A3 (nuclear receptor subfamily 4 group A member 3)
- GRK5 (G protein-coupled receptor kinase 5)
- HERC6 (HECT and RLD domain containing E3 ubiquitin protein ligase family member 6)
- COPS8 (COP9 signalosome subunit 8)
- EDA (ectodysplasin A)
- TBC1D31 (TBC1 domain family member 31)
- DPT (dermatopontin)
- TLN1 (talin 1)
- PATJ (PATJ crumbs cell polarity complex component)
- H2AX (H2A.X variant histone)
- TAF7L (TATA-box binding protein associated factor 7 like)
- CALCRL (calcitonin receptor like receptor)
- IL22RA1 (interleukin 22 receptor subunit alpha 1)
- ACOT11 (acyl-CoA thioesterase 11)
- HSPH1 (heat shock protein family H (Hsp110) member 1)
- COPS7B (COP9 signalosome subunit 7B)
- ZNF329 (zinc finger protein 329)
- IDH3B (isocitrate dehydrogenase (NAD(+)) 3 non-catalytic subunit beta)
- KCNMA1 (potassium calcium-activated channel subfamily M alpha 1)
- DICER1 (dicer 1, ribonuclease III)
- P2RY2 (purinergic receptor P2Y2)
- CALHM2 (calcium homeostasis modulator family member 2)
- C6orf47 (chromosome 6 open reading frame 47)
- MLLT11 (MLLT11 transcription factor 7 cofactor)
- PTPRF (protein tyrosine phosphatase receptor type F)
- OLFML2B (olfactomedin like 2B)
- ATP6V0A1 (ATPase H+ transporting V0 subunit a1)
- CBLB (Cbl proto-oncogene B)
- APOE (apolipoprotein E)
- CTTN (cortactin)
- FAM182B (family with sequence similarity 182 member B)
- NPM3 (nucleophosmin/nucleoplasmin 3)
- GTF2E2 (general transcription factor IIE subunit 2)
- ALDH18A1 (aldehyde dehydrogenase 18 family member A1)
- B9D2 (B9 domain containing 2)
- RETREG2 (reticulophagy regulator family member 2)
- IER3IP1 (immediate early response 3 interacting protein 1)
- IFT81 (intraflagellar transport 81)
- HAVCR1 (hepatitis A virus cellular receptor 1)
- PLS1 (plastin 1)
- NPM1 (nucleophosmin 1)
- ADD3 (adducin 3)
- GGA2 (golgi associated, gamma adaptin ear containing, ARF binding protein 2)
- DNAH3 (dynein axonemal heavy chain 3)
- BBIP1 (BBSome interacting protein 1)
- TAF1D (TATA-box binding protein associated factor, RNA polymerase I subunit D)
- WNT7A (Wnt family member 7A)
- PPFIBP2 (PPFIB scaffold protein 2)
- IGHM (immunoglobulin heavy constant mu)
- WSB2 (WD repeat and SOCS box containing 2)
- EDA2R (ectodysplasin A2 receptor)
- NPTN (neuroplastin)
- NEU2 (neuraminidase 2)
- GRK6 (G protein-coupled receptor kinase 6)
- CEP85 (centrosomal protein 85)
- ATP6V0A2 (ATPase H+ transporting V0 subunit a2)
- DTNA (dystrobrevin alpha)
- DHRS7 (dehydrogenase/reductase 7)
- CRTAP (cartilage associated protein)
- CCNA1 (cyclin A1)
- TRIB3 (tribbles pseudokinase 3)
- KATNA1 (katanin catalytic subunit A1)
- TANC2 (tetratricopeptide repeat, ankyrin repeat and coiled-coil containing 2)
- ACKR4 (atypical chemokine receptor 4)
- COCH (cochlin)
- HUS1 (HUS1 checkpoint clamp component)
- STX1A (syntaxin 1A)

Down-regulated or lower (61):
ACSL5, ACTG1, ACTR2, ADM, AIPL1, AKR1A1, ALMS1, ALX3, ARHGAP25, ARHGAP28, ARIH2, ASGR1, ASMTL-AS1, ATP6V0C, ATP6V1C1, BAHCC1, BDH2, BEX4, BTBD3, CAMK2B, CAPZB, CASKIN2, CCDC81, CCL5, CDHR1,
CDK5RAP3, CEP135, CHIC2, CROCC, CTF1, CYP2A6, DDX3X, EHMT1, EIF2AK1, ELF5, ERLIN1, GABRB3, GABRR2, GAS8-AS1, GNPDA1, GYS1, HEMK1, HFE, HRC, HYOU1, JMJD6, JPT2, LIPA, MMP2, MSH6,
NIPSNAP1, NUSAP1, RAD50, RFX5, RUVBL1, SCYL3, SH3BP5, SNHG32, TSPAN6, TUBB6, VPS26C

Gene list: CPC006 TYKNU 6H-vorinostat-11.1
